Gene list: BRD-K95673125_-666_A375_6.0_h_10.0_um
Species: Homo sapiens
Database: Harmonizome dataset LINCS L1000 CMAP Signatures of Differentially Expressed Genes for Small Molecules
Set type: small molecule perturbation
Association: gene-small molecule associations by differential expression of gene following small molecule perturbation
Measurement: gene expression by L1000 assay

Increased expression (23):
- 1060P11.3
- ACTG2 (actin gamma 2, smooth muscle)
- ARNT2 (aryl hydrocarbon receptor nuclear translocator 2)
- CLIC5 (CLIC family member 5)
- DIPK1A (divergent protein kinase domain 1A)
- FOXF1 (forkhead box F1)
- GAL (galanin and GMAP prepropeptide)
- GUCY1A1 (guanylate cyclase 1 soluble subunit alpha 1)
- LGALS4 (galectin 4)
- LOC100505650
- LPAR1 (lysophosphatidic acid receptor 1)
- MAP7 (microtubule associated protein 7)
- MN1 (MN1 proto-oncogene, transcriptional regulator)
- PCK1 (phosphoenolpyruvate carboxykinase 1)
- PDGFRA (platelet derived growth factor receptor alpha)
- PRKCI (protein kinase C iota)
- SCGB1D2 (secretoglobin family 1D member 2)
- SCGB2A1 (secretoglobin family 2A member 1)
- SHB (SH2 domain containing adaptor protein B)
- SLC2A5 (solute carrier family 2 member 5)
- ST18 (ST18 C2H2C-type zinc finger transcription factor)
- TLE4 (TLE family member 4, transcriptional corepressor)
- XPNPEP1 (X-prolyl aminopeptidase 1)

Decreased expression (8):
SORD, GDF15, CXCL8, GGCT, SLC19A2, H3-3B, CMAHP, TGFBR2
